Organism: Homo sapiens
Source: Enrichr library LINCS L1000 Chem Pert
Set type: genes differentially expressed after treatment with a drug or compound
Resource: https://clue.io/

Up-regulated or higher (78):
ADH5, AHNAK, AMDHD2, AQP1, ARHGAP28, ASCL2, ASCL3, ATP6V0A2, ATP6V0C, ATP6V1C1, AURKA, BCR, BHMT, C11orf71, CASKIN2, CAV1, CCDC59, CCNC, CEP104, CHMP6, CHRNA5, CLEC16A, CMAS, COPZ1, CORIN,
CPA2, DCT, DCTD, DCTN5, DNAI2, DPT, EIF4EBP1, GEMIN4, GREM2, HCG4B, HDAC6, HEBP1, HLA-DQB1, HLTF, JPT2, KAT6A, KLF3-AS1, LIPA, LMX1B, MOK, MVB12B, NOP14-AS1, NPAS1, NPR2, NR3C1,
NSUN6, P4HTM, PARD3, PGRMC1, PLSCR2, PLXDC1, PLXNA1, PPP4C, PRCP, PSME1, PTK2B, PTPRJ, QKI, RAE1, RBM15B, RPL31, SH3BP5, SLC29A1, SLC38A7, SMNDC1, TRIM13, TSPAN6, UBQLN2, ULK2, ZNF821,
ZNF83, ZNF862, ZNF91

Down-regulated or lower (75):
APMAP ASCL1 ASPN ATN1 ATOSB ATP6V0A2 C19orf53 CALM1 CALU CCDC81 CCL18 CD164 CD27 CDK17 CDK19 COG7 COLGALT2 CRB1 CRY2 CSTF1 CYB5B CYP2C9 DCLK1 DDAH1 DDR2
DLEC1 DNAH3 DNAJC12 ENPP1 FAM163A FAM184A FGFR2 FGFR3 FKBP1A FYN GNAT1 H2BC5 HAT1 HESX1 HLA-DRA HNRNPL ID2 IDH2 IGFBP1 JPT2 KIF5B LMF2 MAMLD1 METRN MYO1F
NFE2L2 NRP1 PAFAH1B1 PIK3C2B PIN1 PLS1 PRRC2C PUM2 RASGRF1 RASGRP2 RNH1 SHTN1 TBP TMEM230 ZDHHC6 ZNF443 ZNF783 ZNF79 ZNHIT2 ZNHIT3 ZNHIT6 ZSCAN18 ZSCAN2 ZSCAN5A ZSWIM1

Gene set: CPC014 PHH 24H-ei-332-10.0
